Organism: Mus musculus
Source: Enrichr library Gene Perturbations from GEO
Set type: genes differentially expressed after knockdown, knockout, mutation or overexpression of the named gene
Resource: http://www.ncbi.nlm.nih.gov/geo/

Up-regulated or higher (312):
2610002J23Rik, 3110073H01Rik, 9630010G10Rik, 9630041G16Rik, A830039N20Rik, Actb, Adcy1, Akr1a1, Aldoc, Amd1, Anxa5, Apod, Arl6ip1, Arl6ip5, Arpp19, Arxes1, Asah1, Asns, Astn1, Atp1a2, Atp2a2, Atp5f1c, Atp5f1d, Atp5mc1, Atp5mf,
Atp5po, Atp6v0d1, Atp6v1d, B230337E12Rik, B2m, Basp1, BC094435, Bhlhe40, Bloc1s2, Bnip3, Brk1, Btbd10, C030009O12Rik, C78339, Cadps, Calml4, Camk2n1, Canx, Capza1, Ccl21a, Ccn2, Cd9, Cep19, Cep20, Cggbp1,
Cisd1, Ckb, Clic6, Clk1, Clptm1l, Clu, Cnbp, Cnih1, Cntn1, Coa3, Cops4, Cops5, Cox14, Cox5a, Cox6b1, Cox7a2, Coxfa4, Csnk2b, Cst3, Cyc1, Ddn, Dhx15, Dmxl2, Dnajb1, Dstn,
Dusp6, Dynlrb1, Ecrg4, Egr1, Eif1, Eif3f, Eif3g, Eif4a2, Eif5a, Eno1b, Enpp2, Enpp5, Fam107a, Fam217b, Fam81a, Fasn, Folr1, Frrs1l, Gabra1, Gabra4, Gabrb1, Gapdh, Gatd3a, Gde1, Gdi2,
Ghitm, Gjb6, Gldc, Glod4, Glud1, Cycs, Gm10221, Gm10268, Gm12481, Gm13363, Gm13430, GM20253, Gm2192, Gm3893, Gm5859, Gm6788, Gnb2, Got1, Gpm6a, Gpm6b, Gpx1, Gpx4, Grm3, Gstm5, H2az1,
H3f5, Hax1, Hba-a2, Hbb-b1, Herpud1, Higd2a, Homer1, Hopx, Hprt1, Hsbp1, Htra1, Idh3a, Igf2, Igfbp2, Igip, Immp1l, Impdh2, Iqschfp, Itm2a, Josd1, Kcnj13, Kcnk1, Kctd6, Lamp5, Laptm4a,
Ldhb, Lgi1, Lmtk2, LOC100047604, LOC100048552, LOC100503721, LOC100504949, LOC630855, Lrrc8c, Lxn, Ly6c1, Manf, Map1lc3b, Mapk1, Marchf6, Mef2c, Mest, Mgp, Mgst3, Morf4l1-ps1, Morf4l2, Mpc1, Mrpl24, Mrps33, Mrps6,
Msmo1, Naca, Nbdy, Nbea, Ncbp2as2, Nckap1, Ndfip1, Ndufa7, Ndufa9, Ndufb11, Ndufs8, Necap1, Nedd4, Negr1, Noct, Nop10, Nr4a1, Nsfl1c, Ntan1, Oaz1-ps, Olfml2b, Osbpl1a, Pam16, Pantr1, Pcp4,
Pdp1, Pfn1, Pgbd5, Pgrmc1, Picalm, Plcxd2, Pld3, Ccn3, Pnma8a, Ppp1ca, Ppp2ca, Ppp3ca, Ppp3r1, Prdx2, Prdx6, Prickle2, Psmb2, Psmc4, Psmc5, Psmd8, Ptgds, Rab5a, Rapgef2, Rbp1, Rhob,
Rian, Cck, Rogdi, Rpl10, Rpl10a, Rpl12, Rpl15, Rpl17-ps10, Rpl17-ps9, Rpl22l1, Rpl26, Rpl32, Rpl36al, Rpl39, Rpl7a, Rpl9, Rps10, Rps15a, Rps2, Rps20, Rps25, Rsrp1, Sar1b, Scg5, Sdhb,
Sec23a, Selenop, Sesn3, Sgk1, Skp1, Slc1a2, Slc25a11, Slc25a3, Slc2a1, Slc2a13, Slc39a10, Slc4a10, Slco1c1, Smap2, Smim13, Snrpd2, Sphkap, Sptan1, Stx1a, Stxbp5l, Suclg1, Sybu, Tbc1d19, Tcp1, Timm29,
Tjp1, Tmed4, Tmem14a, Tmsb10, Tmsb4x, Tmx4, Tomm6, Tpt1, Trappc2l, Trappc8, Tsc22d1, Tsc22d3, Tspan3, Ttc9b, Ttr, Tuba1a, Tuba1b, Tusc3, Ube2d3, Ube2e1, Ubl3, Unc80, Uqcr10, Uqcrc2, Vapa,
Vdac1, Vps28, Vps29, Vps35, Vti1b, Vxn, Wdr45b, Wipf3, Xbp1, Ywhae, Ywhah, Ywhaq

Down-regulated or lower (288):
2310022B05Rik, 2900097C17RIK, Aamp, Abhd12, Actr3, Adgrb2, Aldoa, Antkmt, Ap2s1, Aplp1, Aplp2, Apoe, Arf3, Arhgdia, Arl3, Atp1a3, Atp1b1, Atp1b2, Atp6v0c, Atp6v1f, Atp6v1g2, Atp9a, Bcas1, Bex2, Bex3,
Blcap, Cabp7, Hpca, Cacnb3, Calm1, Camk2a, Capns1, Celf4, Cep170b, Chchd2, Chd3, Chga, Chgb, Chmp1a, Cic, Clip3, Cnih2, Cops9, Coro2b, Cox6a1, Cox7a2l, Cox8a, Cplx1, Cpne6, Cpsf1,
Cracdl, Crym, Csde1, Cspg5, Cstf2t, Cstpp1, Ctxn1, Dad1, Dbi, Dctn2, Dgkz, Dkk3, Dlg4, Dnajc8, Dnm1, Drap1, Dynll2, Eef1a1, Eef1a2, Eif2s3x, Eif4a1, Epn1, Erdr1x, Fa2h, Fabp7,
Fbxl16, Fbxo2, Fbxo34, Fbxw7, Fhip2b, Fis1, Fos, Ftl1, Fus, Fyn, Gabarapl1, Gabbr1, Gfap, Glul, Gm11702, Gm11847, Gm16374, GM19550, GM19558, Gm3579, Gm4076, Gm5643, Gm6402, Gm8894, Gng3,
Gpr162, Gpr37l1, Grcc10, Grina, Gstm1, Haghl, Hint1, Hk1, Hmgb1, Hmgcs1, Hnrnpdl, Hsp90ab1, Icam5, Igfbp4, Igsf8, Khdrbs3, Kif1a, Kif5a, Kifc2, Klc1, Lefty1, Lmo4, Ly6h, Lynx1, Map7d1,
Meg3, Mid1ip1, Mobp, Pfn2, Mrfap1, Mt3, Mag, Psap, Ndrg4, Ndufa12, Ndufa5, Ndufb9, Ndufs2, Nefl, Neurod6, Nicn1, Cnp, Nptxr, Nrgn, Nrn1, Nsf, Nsg2, Nsmf, Nudt3, Olfm1,
Pacsin1, Pcsk1n, Pdap1, Pdcd5, Pebp1, Pfkl, Pfkm, Pgam1, Phlpp1, Phpt1, Pink1, Pkm, Plekhb1, Plp1, Plppr2, Pls3, Pnkd, Pou6f1, Ppp1cc, Ppp1r1a, Ppp2r1a, Prdx5, Mbp, Prkar1a, Prkcg,
Prmt2, Prxl2b, Psma3, Ptma, Ptms, Pycr2, Qdpr, Rab15, Rab5c, Rabac1, Reep5, Retreg2, Rnasek, Rnf5, Rpl11, Rpl13, Rpl19, Rpl21, Rpl23, Rpl23a, Rpl27a, Rpl28, Rpl37rt, Rpl4, Rpl41,
Rpl5, Rpl8, Rplp1, Rplp2, Rprml, Rps11, Rps12, Rps15, Rps17, Rps18-ps6, Rps21, Rps23, Rps24, Rps26, Rps27a, Rps28, Rps29, Rps3a1, Rps6-ps4, Rpsa, Rrp1, Rtn1, Rtn2, Rundc3a, Saraf,
Scamp1, Scn1b, Selenow, Septin4, Septin5, Sft2d1, Sipa1l3, Slc17a7, Gda, Slc25a22, Slc30a3, Slc38a1, Smdt1, Snca, Snhg6, Snhg8, Snph, Snx2, Spryd3, Add1, Srsf5, Ssbp4, Sst, St6galnac5, Stmn2,
Strn4, Stum, Sult4a1, Swi5, Syn1, Syngr1, Syp, Syt1, Tceal3, Tceal9, Thy1, Tmcc2, Tmem59l, Tpi1, Trank1, Trf, Tspyl4, Tubb2b, Tubb4a, Ubb-ps, Uba52, Uchl1, Unc5a, Uqcrb, Uqcrfs1,
Usp22, Utp3, Vamp2, Vcp, Vdac2, Wasf1, Wbp2, Yeats4, Ypel3, Ywhab, Zbtb18, Zmynd11, Zwint

Set: Ppp1r1a KO mouse GSE4040 sample 735
Study: GSE4040
